BRD-A19500257_geldanamycin_MCF7_24_h_3.33_um
Homo sapiens, Harmonizome dataset LINCS L1000 CMAP Signatures of Differentially Expressed Genes for Small Molecules

Set type: small molecule perturbation
Association: gene-small molecule associations by differential expression of gene following small molecule perturbation
Measurement: gene expression by L1000 assay

Increased expression (189):
1060P11.3, ABCC5, ABHD4, ACKR3, ACP1, ACSL3, ADI1, ADM, AFF1, AKAP9, AKR1C1, AKR1C2, APOD, ARHGAP29, ARL6IP5, ARMCX1, BAZ2B, BBX, BCAM, BLNK, BNIP3L, BPIFA1, BRD8, BTG1, CAB39,
CALCOCO1, CALU, CCDC28A, CCN2, CCNG1, CCNG2, CD163, CD24, CD46, CD59, CDH3, CDK19, CES1, COBL, COL4A5, CREB3L2, CRYZ, CSRP2, CXCL8, CXCR4, CYFIP2, DAZAP2, DDIT4, DDX17, DIAPH2,
DNAJB1, DNAJB4, DNAJB6, EFCAB14, EGF, EGFL6, EIF4B, ENO2, EPAS1, EPCAM, ERBB2, EXOSC4, FAM13A, FBN2, FOXJ3, FOXO4, FTH1, FXR1, GABARAPL1, GATA2, GBE1, GLRX, GLUL, GOLGB1, GPC4,
GPNMB, GPX3, H2AC6, H3-3B, HBP1, HMGCR, HMGCS1, HSBP1, HSD17B11, HSP90B1, HSPA1A, HSPA2, HSPA6, HSPH1, IDI1, IGF2BP3, IGFBP2, IGFBP3, INSIG2, INSR, IRS2, JUP, KDM3A, KDM5B, KLHDC10,
KLHL24, LDHB, LETMD1, LITAF, LOC100272216, LPGAT1, MAOA, MARCHF8, MFAP5, MID1, MINDY1, MLLT11, MOAP1, MOB1A, MXI1, MYLIP, NAV2, NDRG1, NEDD4L, NEU1, NFAT5, NOTCH2NLA, NPTX2, NUCB2, OBSL1,
OGDHL, OSBPL9, P4HA1, P4HA2, PAN2, PBXIP1, PCCA, PDCD4, PEG10, PERP, PFKM, PFN2, PIK3R3, PLEKHB1, PLOD1, PLOD2, PNRC1, PRAME, PROM1, PRSS8, PTGS2, QPRT, RAB17, RARRES1, RBM47,
RCN1, RNASE1, ROBO1, RPL31, RPS27L, S100A4, SAT1, SC5D, SCGB1A1, SECISBP2L, SEL1L, SELENOP, SERINC1, SF3B1, SFRP1, SNHG32, SOCS2, SORL1, ST6GAL1, STC1, STOM, SULT1A1, SULT1A2, TFPI, THSD7A,
TMEM45A, TMT1A, TNFSF10, TRIM2, TXNIP, UBXN7, VTCN1, WFDC2, WIPI1, WSB1, YPEL5, ZBTB38, ZMAT3, ZNF292

Decreased expression (178):
PHLDA1 LOXL1 SERPINB5 TEAD4 CDK4 ANXA5 GART LSM7 TIAM1 PDGFRA ACTN1 IPO4 JCHAIN FAH GINS2 EREG MRPL15 MYC PCNA DCTPP1 ATAD2 IRF8 CCND1 MREG BHLHE41
PSIP1 MCM7 MYBL2 ASF1B BOP1 PNP COTL1 FANCG CAD DHFR CCNE2 ALOX5 H2AX KRT16 TAGLN C1orf116 ID3 AURKB CDC7 APOC1 INPP4B RFTN1 CDC6 SERPINE2 RRS1
NRIP1 TIMM8B DNM1L RANBP1 GINS1 GATM PPRC1 PTGDS AGT ABCE1 BYSL S100A7 DPH2 PLEKHA5 DESI1 MRPL12 KANK1 TCFL5 AK4 LAGE3 HLA-DQB1 GPM6A RFC3 NOP16 MCM5
TM4SF1 CKLF NXT1 LHFPL6 JPT1 MICAL2 PYCR1 MYBL1 RBBP8 GLRX2 GBP1 DTL SNAI2 F12 ID1 MCM4 MALL NPM3 PDSS1 PPA1 DDX21 DNPH1 GALE HBEGF CDCA4
CDC25A HOMER2 CLTB PUS1 CXCL14 SRM TIPARP PXMP2 CDH11 JAG1 DONSON EGR3 CHEK1 PRPF19 HNRNPAB ITM2A PRIM1 ABLIM1 PHLDA2 RMI1 DUT RIOX1 MCM3 TIPIN PAFAH1B3
ADISSP DLC1 TUBG1 FAM216A KLF4 MCM6 MRTO4 TMEM109 PEA15 MAP3K5 SCML1 FABP5 TLCD3A POLR2E EZH2 DSCC1 IGKC CD36 PDXK PRKCI EIF4EBP1 PFAS ETV1 TUBA4A SOX9
ZWINT CDC45 RPIA MCM2 BRCA1 PTPRE POLE2 NME1 MCM10 PLAT AREG KLF6 HLA-DQA1 CCDC85B HDHD5 MTHFD1 G0S2 TUBB2A CENPU RNASEH2A TSEN2 SERPINA1 EXOSC2 CSTA FEN1
LYZ PCK2 RUNX1
